Organism: Homo sapiens
Source: CM4AI KOLF21J CRISPRi Gene Perturbation Atlas, Harmonizome

Up-regulated genes (211):
ACOT2, ACP7, ACTA1, ACTN2, ADAP1, ALDH9A1, ANKRD24, APOL5, ARF5, ARPIN, ARTN, ASB9, ASNSD1, ASPA, ATP13A4, ATP13A5, ATP1A1, ATP1A4, B3GNT9, BIVM, BPIFA2, BTG4, C11orf16, C1GALT1C1L, C1orf141,
C2CD4D, C2orf72, CALHM1, CATSPER3, CCDC17, CEACAM8, CENPX, CLEC4G, CPPED1, CREB1, CRHR2, CRYGA, CYLC1, CYP3A43, CYP8B1, DAPK2, DCLK2, DNAAF1, DNAI7, DNER, DRD5, DUSP8, ECEL1, EDDM3A, ELOVL3,
ENSA, ESPN, EVPLL, FAM163A, FAM209A, FAM237B, FCGR3A, FUT3, FYB1, FYRD1, GAD2, GDF10, GGN, GJB6, GNB2, GPR173, GPR176, GPR55, GPR85, GSC, GTF3A, H3C3, HCRTR1, HK3, HLA-DQA1,
HMGCLL1, IDI2, IKZF3, IL17B, IL17REL, IL18R1, IL5, IMPG2, KCND1, KCNMB1, KCTD2, KLF11, KLHL41, KLLN, KPNA7, KRT86, LAMP1, LRRC56, LRRN4CL, LTB4R2, LY6G6F, MAB21L3, MAB21L4, MAEL, MAGEA11,
MAGEB3, MAK16, MAP3K19, MDN1, NAA40, NAT2, NCK1, NEUROD1, NFAM1, NHLRC4, NMUR2, NPIPA8, NR1H4, NTSR2, NXPE4, OPRK1, ORM2, PABPC1L2A, PBRM1, PCDHB9, PCDHGA7, PHF24, PIK3R6, PLA1A, PLCD4,
POLR2F, POPDC1, PPP1R3C, PRSS33, PRSS41, PRSS51, PRSS55, PSCA, PTGS2, PTH, PTK6, QNG1, RAG1, RASSF6, RBBP8NL, RGS10, RHOXF2, RIMBP2, RS1, RSAD2, RSPH3, RSPH4A, RSPO1, RTP3, SAMD7,
SCRT2, SERAC1, SIX3, SLC22A11, SLC22A9, SLC25A5, SLC39A2, SLC6A13, SLFN14, SMIM43, SMYD1, SOAT2, SOCS3, SOWAHA, SOWAHB, SOX21, SPATA13, SPDEF, SPIN1, STUB1, STX17, SUB1, SVOP, SWT1, TAFA3,
TAS2R8, TBX1, TBX18, TCAF2, TEX13A, TEX2, THAP7, TLDC2, TMEM176A, TMEM229A, TMEM71, TMPRSS13, TRIM74, TRIM77, TTC23L, TUBGCP2, TYR, UBL5, UBXN10, UCP3, UGT1A8, UPB1, URGCP, UROC1, USP26,
VCP, VWA5B2, WARS2, WFDC10A, WFDC13, XCL1, ZBTB8A, ZMYND10, ZNF18, ZNF492, ZP2

Silenced gene: ZNF45
